Set: Clopidogrel_LS 180
Species: Homo sapiens
Database: Harmonizome dataset Tahoe Therapeutics Tahoe 100M Perturbation Atlas
Description: Clopidogrel perturbation in LS 180 cell line (Tahoe Therapeutics)
Set type: drug perturbation
Association: gene-drug perturbation associations by differential expression of gene following drug perturbation
Measurement: gene expression by RNA-seq

Increased expression (100):
ATP1B1, NPSR1, KRT18, TXNIP, PPARG, MUC6, ITGA6, ANXA2, PGK1, PABPC1, NDRG1, GREB1L, MACF1, PERP, LDHA, SERPINB1, ASPH, LRRFIP1, BAIAP2L1, DSPP, S100A6, RPS6, FLNB, ESYT2, CD46,
PRSS3, TPM4, ALCAM, EREG, GPRC5A, FTH1, PTMA, PTPRR, CEMIP, ARHGAP32, EPCAM, BIRC6, PSD3, P4HA1, ITGB1, TMEM45B, KLF3, CEACAM5, PATJ, CYP3A5, PTBP3, NALF1, H1-0, RNF217, TPT1,
RPLP0, RPL35A, TNS4, LGALS4, CCNY, TIPARP, ABHD17C, EZR, CD44, CALB1, AREG, SERPINE2, LMO7, ITGA2, SH3D19, KRT19, MLEC, LPP, PRELID2, CDH17, MT2A, SLC35A3, CD164, TJP2, FERMT1,
PPP2R2A, GCC2, TFF3, ABHD2, ANTXR2, ATP8B1, UBA6, TMEM123, MAML3, APBB2, KIF13A, FHIP1A, IER3, MED13, CAB39, YWHAZ, PARD3, AKAP13, TMSB4X, ITPRID2, LIMA1, CD2AP, MYOF, FNBP1L, RALGPS2

Decreased expression (100):
HSPA5, EEF2, RPS27A, PDIA4, UBC, CALR, HSP90B1, TMSB10, MDM2, P4HB, NPM1, TNFRSF10B, SLC12A2, PCBP2, KITLG, CEMIP2, NEBL, CTNNB1, RPL23, POLR2A, GOLGB1, PDIA3, ZFAND3, COG5, PDZD8,
AP2B1, ATF3, ANKRD11, TAF1D, MON2, MBNL2, ASNS, ANKHD1, WDR43, ZSWIM6, GOLGA4, EWSR1, GARS1, SUPT5H, RRBP1, HYOU1, IARS1, TGFBR2, HERPUD1, RPL3, COPB2, REV3L, RPL5, ADGRV1, DNAJC3,
ZFC3H1, ASH1L, CNOT1, EEF1A1, FDXR, PTPRG, MCTP2, SARAF, KDM3A, GFPT1, FNDC3A, PSAT1, SRP54, HDLBP, ADARB1, BRD2, HBP1, XPC, TNRC18, SFPQ, RBM39, ZC3HAV1, SEL1L, SEC61A1, HNRNPC,
CFAP73, ISG15, SENP5, CALM2, IFIT2, KDM4B, SLC9D1, NPR2, SUPT6H, VTI1A, PDIA5, FOXN3, JUN, TAF3, SLC10A7, TNKS, SAFB2, PSMD14, HSPA9, TRAPPC9, CHRM3, ARIH1, ATF6, XPR1, AGAP1
